# BC-15-MR23_0.1uM

Organism: Homo sapiens
Source: Harmonizome dataset NIBR DRUG-seq U2OS MoA Box Gene Expression Profiles
Set type: drug perturbation
Association: gene-drug perturbation associations by differential expression of gene following drug perturbation
Measurement: gene expression by RNA-seq

Dose=0.1uM, Masitinib, Angiogenesis Inhibitors;FGFR3 Inhibitors;Inhibitors of Signal Transduction Pathways;KIT (C-KIT) Inhibitors targeting FGFR3, KIT (Novartis, 10074640)

Increased expression (2):
- TIMM8B (translocase of inner mitochondrial membrane 8 homolog B)
- FES (FES proto-oncogene, tyrosine kinase)

Decreased expression (1):
- DHRS2 (dehydrogenase/reductase 2)

Link: https://pubchem.ncbi.nlm.nih.gov/compound/10074640
